# EIF4G2

Organism: Homo sapiens
Source: CM4AI KOLF21J CRISPRi Gene Perturbation Atlas, Harmonizome

Up-regulated genes (303):
ABCC5 ABTB2 ACRBP ACSS1 ACTR5 ADAD2 ADCK5 ADCY9 ADRA2B ALDH8A1 ALG14 ANAPC2 ANKK1 ANKRD44 ANKRD62 APEH APOBEC3H ARAP1 ARC ARV1 ASB16 ASCL2 ASMT ATP1A4 ATP6V0A2
BCL2L10 BIN2 BMP1 BNIPL BST1 BTBD18 C17orf114 C17orf78 C1orf87 C20orf204 C22orf31 C3orf22 C6orf163 CAPN9 CASQ1 CAV1 CCDC154 CCR10 CD163 CD28 CD38 CD8A CDC42EP5 CEBPZOS CEP41
CERS3 CFAP44 CFAP53 CFL2 CH25H CLCNKA CLPSL2 CLUL1 CMPK2 CNKSR1 COL19A1 COPZ2 COX16 CSF1R CXCR2 CYP4A22 DAND5 DCST2 DIO2 DNAH2 DNAJB7 DND1 DOK7 DPP3 DPY19L2
DPYSL2 DRC3 DSC1 DZIP3 EFCAB3 EIF5A EMC6 EPHB3 EPHX1 ESPNL F2RL2 FAABTP FAM161B FAM163A FAM167A FAM228B FAM240C FBLN7 FBXL17 FBXO15 FER1L6 FMO3 FOXO3B FPR3 FREY1
FUT3 GABRD GABRR3 GALNT9 GATA4 GET4 GNMT GPA33 GPC6 GPR37L1 GRIN3B H4C13 H4C4 HEATR4 HMX2 HPD HSBP1L1 HSD3B2 HSPG2 IDUA IFIT1B IGFBPL1 IL19 IL20RA IL21R
IL2RB INCA1 IRF5 ISLR2 ITGB7 KCNE4 KCNE5 KCNIP3 KCNJ9 KCNN4 KCTD13 KCTD8 KIAA0825 KLHL6 LCN15 LEP LGR6 LHFPL2 LHFPL7 LIME1 LRIG2 LRRC32 LRRC36 LRRC70 LRRD1
LSM12 MAP1LC3A MBNL1 MORF4L2 MPC1 MPIG6B MPL MROH1 MS4A6E MT1F MTMR11 MUC1 MUC5B MYL10 MYL3 MYOT MYT1L NDRG1 NEU3 NHEJ1 NHLRC1 NIBAN3 NIM1K NPAS4 NPFF
NPIPB7 NRN1L NT5E OCEL1 OCM ODC1 OR1R1 OR52P1 OR56A4 OR9Q1 OTC OVCH2 PACRG PADI1 PAFAH1B1 PANK1 PARP10 PARP2 PDCL2 PDE6G PDK4 PDYN PEAR1 PECR PEX26
PHF10 PHYHIPL PIWIL4 PLXDC1 PMP22 PPID PPM1M PPP1R14A PRCD PRELP PRKAR2A PRKG1 PROC PRSS23 PRSS33 PXDC1 RAB40A RAD9B RARA RASGRP4 RBM12B RBM20 RDH16 RETNLB RHCE
RHOJ RIF1 RNF146 RPL11 RPL13 SCGN SCNN1B SEC14L5 SEMG1 SEPTIN9 SFRP4 SHOX SLC13A5 SLC17A8 SLC23A3 SLC39A4 SLC40A1 SLC5A8 SLC7A9 SLC9A2 SLIT1 SMIM17 SNPH SOST SOSTDC1
SOWAHB SOWAHD SOX1 SPACA9 SPAG4 SPATA45 SPDYE17 SPOCK1 SPOCK2 SSUH2 STARD6 STRIT1 STX11 TAOK2 TAPBPL TAS2R19 TBX20 TENT5C TEX53 THYN1 TIMM17B TIMM23 TLDC2 TMEM132D TMEM132E
TMEM186 TMEM200A TMEM213 TMEM82 TMPRSS11D TMPRSS6 TNFSF9 TRPC6 TRPM3 UNC93A UPK1A VSTM5 VWA3B WDR13 WNT16 WNT3A ZC3H11A ZC3H11C ZMYND10 ZMYND15 ZNF16 ZNF17 ZNF2 ZNF225 ZNF44
ZNF575 ZNF804A ZP1
